CPC017 MCF7 6H-mibefradil dihydrochloride-10.0
Homo sapiens, Enrichr library LINCS L1000 Chem Pert

Set type: genes differentially expressed after treatment with a drug or compound
Resource: https://clue.io/

Up-regulated or higher (50):
CEP104 ZNF329 CLPX CLEC4A FBXW10B SMC1A ATP1B1 BLTP1 KRIT1 TRIM13 CHRNG STX1A KRT8P12 AP2S1 AAK1 NAXD CLCN7 HBB NOTCH1 ACOX3 ATP11B B9D2 CAPN10 CDC20 EIF4B
PTK2B CCL25 IL22RA1 BHLHE40 AMACR CACYBP CHRDL1 NXT1 SORBS3 CACNA1D DNTTIP2 ATP6V0C KCNMA1 AMDHD2 DSG2 BATF SPP1 BTF3P11 EP400 HUS1 CDH3 ASRGL1 ADH5 C2CD5 CBFA2T2

Down-regulated or lower (18):
ATP5MJ BEX4 FBXO21 LPGAT1 MBD3 CACNA1I LOC100508797 WASHC3 ABHD2 CA6 CYP21A2 ARID4A PCLAF ACTL7A KERA DPP6 LHX1 APEH
